# CPC012 PC3 24H-BRD-K26818574-10.0

Organism: Homo sapiens
Source: Enrichr library LINCS L1000 Chem Pert
Set type: genes differentially expressed after treatment with a drug or compound
Resource: https://clue.io/

Up-regulated or higher (24):
- ABL1 (ABL proto-oncogene 1, non-receptor tyrosine kinase)
- ADH5 (alcohol dehydrogenase 5 (class III), chi polypeptide)
- ARHGAP28 (Rho GTPase activating protein 28)
- ARHGAP35 (Rho GTPase activating protein 35)
- ASMT (acetylserotonin O-methyltransferase)
- BATF (basic leucine zipper ATF-like transcription factor)
- CA12 (carbonic anhydrase 12)
- CACYBP (calcyclin binding protein)
- CDK2 (cyclin dependent kinase 2)
- CEP72 (centrosomal protein 72)
- CHRDL1 (chordin like 1)
- CRISP1 (cysteine rich secretory protein 1)
- DNAH3 (dynein axonemal heavy chain 3)
- DNAJC9 (DnaJ heat shock protein family (Hsp40) member C9)
- DSG2 (desmoglein 2)
- EP400 (E1A binding protein p400)
- GMNN (geminin DNA replication inhibitor)
- GNB5 (G protein subunit beta 5)
- GRN (granulin precursor)
- L1CAM (L1 cell adhesion molecule)
- LSM14A (LSM14A mRNA processing body assembly factor)
- MOG (myelin oligodendrocyte glycoprotein)
- NAXD (NAD(P)HX dehydratase)
- ZWINT (ZW10 interacting kinetochore protein)

Down-regulated or lower (7):
ACTL8, AGL, ARMH3, BAIAP2, NPM1, PHGDH, SESN1
